Organism: Homo sapiens
Source: Harmonizome dataset Carcinogenome Chemical Perturbation Carcinogenicity Signatures
Set type: small molecule perturbation
Association: gene-small molecule perturbation associations by differential expression of gene following small molecule perturbation
Measurement: gene expression by L1000 assay

Increased expression (36):
MLLT11, INPP4B, ABCC5, SLC25A14, KIF5C, MAP7, WDTC1, KLHL9, KDM5A, TIAM1, BAX, ZNF589, SRC, JADE2, GPATCH8, SNCA, BSCL2, MCM3, TNRC6B, KATNIP, MEST, BPHL, FOCAD, CCNF, GTF3C1,
NR1H2, RIPK4, DFFA, PAF1, SASH1, RAB5C, UROS, SMARCC1, SLC6A15, IKBKE, ANXA1

Decreased expression (38):
- MRPS2 (mitochondrial ribosomal protein S2)
- DNAJA3 (DnaJ heat shock protein family (Hsp40) member A3)
- C2CD5 (C2 calcium dependent domain containing 5)
- ITGAE (integrin subunit alpha E)
- HACD3 (3-hydroxyacyl-CoA dehydratase 3)
- ST6GALNAC2 (ST6 N-acetylgalactosaminide alpha-2,6-sialyltransferase 2)
- PCNA (proliferating cell nuclear antigen)
- PKIG (cAMP-dependent protein kinase inhibitor gamma)
- FGFR4 (fibroblast growth factor receptor 4)
- MAPK13 (mitogen-activated protein kinase 13)
- NGRN (neugrin, neurite outgrowth associated)
- BLCAP (BLCAP apoptosis inducing factor)
- FBXL12 (F-box and leucine rich repeat protein 12)
- CCNB2 (cyclin B2)
- GNAS (GNAS complex locus)
- DHRS7 (dehydrogenase/reductase 7)
- TLCD3A (TLC domain containing 3A)
- GDF15 (growth differentiation factor 15)
- GRN (granulin precursor)
- MAP4K4 (mitogen-activated protein kinase kinase kinase kinase 4)
- HEATR1 (HEAT repeat containing 1)
- PRPF4 (pre-mRNA splicing tri-snRNP complex factor PRPF4)
- RMI1 (RecQ mediated genome instability 1)
- SYNGAP1 (synaptic Ras GTPase activating protein 1)
- ABITRAM (actin binding transcription modulator)
- MAP2K1 (mitogen-activated protein kinase kinase 1)
- ANKFY1 (ankyrin repeat and FYVE domain containing 1)
- NREP (neuronal regeneration related protein)
- FOS (Fos proto-oncogene, AP-1 transcription factor subunit)
- RNF167 (ring finger protein 167)
- PLEKHJ1 (pleckstrin homology domain containing J1)
- CHRNB1 (cholinergic receptor nicotinic beta 1 subunit)
- TNFSF10 (TNF superfamily member 10)
- PMPCA (peptidase, mitochondrial processing subunit alpha)
- SOSTDC1 (sclerostin domain containing 1)
- FKTN (fukutin)
- REV1 (REV1 DNA directed polymerase)
- IFI30 (IFI30 lysosomal thiol reductase)

Gene list: CRCGN011_HEPG2_24H:O15
tributyl phosphate 9.9 um perturbation at 24 h in HEPG2 (Carcinogenome)
